Gene set: CRCGN015_MCF10A.WT.HP_24H:J19
Species: Homo sapiens
Database: Harmonizome dataset Carcinogenome Chemical Perturbation Carcinogenicity Signatures
Description: simazine 102.07 um perturbation at 24 h in MCF10A.WT.HP (Carcinogenome)
Set type: small molecule perturbation
Association: gene-small molecule perturbation associations by differential expression of gene following small molecule perturbation
Measurement: gene expression by L1000 assay

Increased expression (72):
AMDHD2, SNAP25, TLR4, UBQLN2, WIF1, ZW10, VGLL4, AGR2, STMN2, CBARP, ATP1A3, PRH1, RBFOX1, NSG2, NEFM, HOXA7, BPHL, LIAS, ATXN7L1, RBKS, ACAA1, SSTR1, NUDT6, SLC16A8, ZIC1,
HSD17B8, ETNPPL, MATN4, OPA3, NEFL, RGS9BP, SCT, GSDMD, SORBS1, FES, COMP, TBL3, EIF4EBP1, LTC4S, FBXL15, MRPL30, SCG3, MAPK4, DGKH, SLC25A13, TTC38, APOBEC3F, HPCA, NAP1L3, PCYT2,
FAM174C, SSTR5, CYP2W1, HPR, NDRG4, ENTPD2, PLGRKT, SYN1, CACNA1A, PMAIP1, ASTN2, POLR3G, PDIA5, HIKESHI, SDHAF1, LCN1, P3H3, OSGEP, OGDHL, NMNAT2, FGF17, SLC2A14

Decreased expression (23):
TIMP1, GDF15, VAT1, TIMM9, PIK3C2B, GNAS, CDPF1, YME1L1, TRIB3, DNAJA3, TGFBI, THSD1, STXBP2, ADORA2B, CHIT1, ISL1, ESRP1, DAPP1, NIPAL2, DLST, FOXK2, PMP22, CNIH1
